Gene list: CMAHP KO mouse GSE16438 sample 1149
Species: Mus musculus
Database: Enrichr library Gene Perturbations from GEO
Study: GSE16438
Set type: genes differentially expressed after knockdown, knockout, mutation or overexpression of the named gene
Resource: http://www.ncbi.nlm.nih.gov/geo/

Up-regulated or higher (335):
Soat1, Anp32b, Rps27a, Fcgr3, Socs3, Slfn4, Pkig, B2m, Prg4, Gpx1, Gm10709, Frrs1, Gadd45a, Selenop, Gm12508, Nbdy, Serpinh1, Lyz1, Ugdh, Cndp2, Apoa2, Pxdn, Trim25, Cebpd, Tmem176b,
LOC100505062, Plac8, Actc1, Ptges3, Ccnl1, Ctsb, Zfp36, Ctxn3, Tuba1a, Cyb5r1, Upf1, Mpeg1, Serpinf1, Rpl7, Hcfc1r1, Lyz2, Plekhh1, Chrnb1, Dpysl2, Laptm5, H2-Ab1, Tuba1b, Lamc1, Efhd2, H2-Eb1,
Mup7, Ptger4, Mmp12, Ifi27l2a, Lcp1, Naca, Tgfbi, Hrc, P4hb, Parp12, Cstb, Tmed9, Atp2a1, Serpina3n, Myh1, Pdcd4, C5ar1, Fmod, Acta1, Pttg1ip, Rpl14, Tyrobp, Atp6ap2, Stbd1, Eef1a1,
Rps26, Micu2, F13a1, Ctif, Ttr, Mxra8, Neat1, Aplnr, Nfkbia, Crip1, Col5a1, Anxa1, Col6a3, Rpl23, Thbs4, Rpl31, Ly6a, Vim, Thbd, Akr1a1, Ly6e, Synpo2l, GM3601, Prune2, Fat1,
Abracl, Rpl10, Atp6v0c, Ccl9, Tnnc2, Egr1, Hexa, Ctss, Pdpn, Klf10, C3, Ctsz, Rpl14-ps1, Slc25a24, Myh8, Gm2a, Zfp36l1, Mef2c, Mustn1, Gpx3, Spp1, Tnxb, Prickle3, Mymx, Dbp,
C1qb, Cd34, Emp3, Chrna1, Plin2, Ptdss1, Rnase4, Lst1, Lgals3, Apoe, Tmsb10, Cd68, Malat1, Ftl1, Vcp, Tmsb4x, Cited2, Rin2, Srsf5, Col4a2, Cxcr4, Stab1, Wfdc17, Dap, Dclk1,
Gdi2, Ik, Ckap4, C1qc, Kdelr2, Myadm, Col5a2, Dpt, Man1c1, Mmp2, Lgals1, Txn1, Ccl6, S100a4, Fbln7, Ackr3, Ccl8, S100a6, Anxa4, Alb, Myh2, Thbs1, Ppp2r1a, Bhlhe40, Col6a2,
Pcolce, Pttg1, Notch2, Lilrb4a, Serping1, Fos, Rps24, Gm11847, Rpl26, Gpnmb, Postn, LHFP, Litaf, Vdac2, Myl1, Rplp2, Cd81, Myl4, Gm7536, Actb, Igfbp5, Col3a1, Igf2, Arl6ip5, Atp5po,
Kank2, Rpl3, Rhoj, Mt2, Hbb-b1, 2310061I04Rik, Fxyd5, H19, Map1lc3a, Fstl1, Egr2, Prr13, Cst3, Mup2, Cfl1, Phyh, Smg7, Ifi211, Mgp, Zdbf2, Mt1, Ly6c1, Gpc4, Rnf217, Jpt1,
Bex1, Sh3bgrl3, Adgre1, AI607873, Mxra7, Tubb2b, Eno1b, Clec4a2, LOC100048884, Marcks, Tm6sf1, Tubb2a, LOC100503055, Laptm4a, Fn1, Col4a1, Itgb1bp2, Errfi1, 9130401L11Rik, Hexb, Ywhaz, Gm6788, Cd53, Asah1, Nherf1,
Grn, Pgm5, Ifi30, Cdkn1a, Pltp, Mfap5, Rrm2, Slc25a5, Col1a1, Pgam1, Gltp, Basp1, Rps23, Hnrnpa0, Fcer1g, Pvalb, Tubb6, Ly86, Timp1, Clec4d, Hars1, Rsad2, Fosl2, Dtx3l, Bgn,
Actg1, Mrc1, R3hdm2, Casq2, Tspan13, Myog, Col6a1, Pros1, Tcp1, Ifitm3, Anxa2, Antxr1, 5031426D15Rik, 5430421B17, Ankrd1, Irgm2, Lnpep, Lgmn, Rfx5, Maged2, Glul, Rps16-ps2, Csf1r, Ctsl, Casq1,
Serpinb6a, Sfxn3, Ppib, Rps6-ps4, Sox11, Rpl18a, Raph1, LOC100505173, Ms4a6c, Myh9, Ehd4, Rpl6, Cd74, Gm10293, Anxa5, Ifi204, Senp3, Capn2, Cilp, Psap, Rpl27a, Gm4076, B4galt1, Myh3, Gadd45g,
Hba-a2, Ppia, 1110059G02Rik, Pacsin2, Pf4, Ecm1, Tubb5, Pak1, Grb10, S100a11

Down-regulated or lower (265):
Cox6b1, Ndrg2, Malsu1, Ndufa13, Synm, Mpz, Hoxd8, Ndufb11, Kpna1, Myoz2, Igkv6-23, Asb11, Ndufb2, Gm10221, Bnip3, Immp1l, Alad, H2bc4, Map2k6, Tmcc2, Chchd2, Otud1, Gm4354, Ampd1, Gimap3,
Eif3i, Calm1, Cd24a, Timm23, Pptc7, Ces1d, C2cd2, Lamtor1, 2700079J08Rik, Shisa4, H4c2, Myh7, Dusp10, Retnla, LOC100503721, Tle5, Tcea3, Sar1b, Rpl36, Mmd, Mrpl16, Myoz1, 1200016E24RIK, Spib, Ankrd23,
Chchd1, H2ac18, Spryd7, Padi2, Mpc1, Prpf19, Acat1, Phka1, Hadh, Tomm20, Mlf1, Cox6c, Gm13363, Morf4l1-ps1, Retreg1, Phkg1, Plaat3, Dhrs7c, Vdac3, Smtnl1, Ubald2, Drap1, Psmb6, Ndufv3, Dmd,
Vldlr, Sdhb, H4c8, Wwp1, Cox8b, Ndufa3, Tigar, Nnat, Amd1, S100a9, Apoo, Rps7, Ppp1r1a, LOC624295, Homer1, Eif1, Pgam2, 2310002L09Rik, Ndufb4, Gm20747, Nexn, Asb5, Smim26, Mb, Blcap,
Uqcrfs1, Adipoq, Insig1, Cd79b, Rps5, Hoxd10, Irf2, Tmem182, Psmb7, Cd59a, Jsrp1, 2310040G24Rik, Zranb2, Tspan8, Psma7, Tars3, Ndufc1, Gstk1, Me1, Asb14, Pfn2, Acyp2, Zbtb18, Serpine2, 1700091H14Rik,
Dusp26, Tnnt1, Tcap, Xirp1, Gyg1, Tuba8, Myl3, Smtnl2, Iglc2, Slc30a9, Pink1, Tmod4, Mrln, Ei24, Igkv8-30, Nrap, Ryr1, Trim63, Aldh6a1, Tnni1, Kpna4, Gpcpd1, Scn4b, Pmp22, Ppp1r27,
Carnmt1, Adipor1, Lpl, Rai2, Ndufb5, Pim3, Mbp, Adss1, Exoc7, Selenow, Rtn2, Mkrn2, Hspb6, H1f2, Cxcl13, Asb2, Aimp2, Mcf2l, Ckmt2, Ciao2b, Nrep, Mylk2, Mylk4, Akr1b1, Tcim,
Rabac1, Gm3150, Ccng1, Fez2, Timp4, Slc37a4, Smim13, Laptm4b, Cldn25, Smyd2, Ndufs7, Gpt2, Ell2, Tmem38a, Gstm5, Lgalsl, Timm8b, Rnf115, Plekhb1, Rpl11, Glycam1, H4c3, Ndufa1, Mtm1, Mtln,
Actn3, Sms, Tnnc1, Srl, Slc38a4, Cidec, E430024C06RIK, Ndufs6, LOC381765, Kcnc4, Suclg1, Ubc, Fmc1, Tnfrsf13c, Pus7l, Scd1, Cfd, Ccl21a, Phkb, Gm9790, Park7, Fsd2, Smox, Atp5f1e, LOC106740,
Sqstm1, Mcee, Mrps28, Cmya5, 1110002E22Rik, S100a8, Phpt1, Tuba4a, Ckm, Txlnb, Prxl2b, H2-DMb2, Ech1, Gm4596, Ankrd2, Pex39, Cep20, Csrp3, Myot, Ndufa12, Oxsr1, Ms4a1, Mreg, Etfb, Rragd,
Hoxd9, Aqp1, Fh1, 2310065F04Rik, Asnsd1, Fam131a, 1200015M12Rik, Retn, Myl2, Gstm2, Tecr, Suds3, B230337E12Rik, Cmbl, Ca3
